GSE220520 6 V 0 ETHANOL MOUSE
Mus musculus, Enrichr library RummaGEO DrugPerturbations 2025

Study: GSE220520
Set type: genes differentially expressed after treatment with a drug or compound
Resource: https://rummageo.com/

Up-regulated or higher (1216):
Bet1l Ckap4 Abce1 Eya4 Rims2 Pde6a Lgals3bp Prpf40a Qsox1 Raver1 Atp6v0c Ptrh1 Senp5 Slc35b1 Eif4a1 Kdm4a Rybp Prmt7 Dnajb11 Exosc9 Lcn2 Rrp12 Hesx1 Ctps1 Pros1
Fabp12 Prg4 Heatr1 Adam8 Atxn7l3 Maea Ptpn2 Dnah3 S100a8 Ggt1 Atg16l2 Nf1 Anks1b Nsrp1 Il23a Pbxip1 Spryd4 Lyve1 Psmd13 Tnfaip3 Vasp Dnhd1 Sgk1 Xbp1 Ttll8
Eda2r Ms4a4a Osgin2 Ssbp4 Tmem176a Cpt1b Csf3 Eif2b3 Rfxank Fblim1 Pou6f1 Plekhg2 Nubp1 Cerk Fam222a Crnkl1 Taf2 Cldn14 Cd9 Zswim1 Fcamr Gipc1 Heg1 Arl11 Ca13
Plat Fcf1 Tmem82 Adh7 Fbxo44 Myd88 Dcp1b Manf Pgm3 Tmem125 Ube2m Nfil3 Tmem161a Parvg Chi3l1 Ltv1 Lama5 B9d2 Zfp639 Lcat B4galt1 Dnah17 Klf9 Nkx3-1 Fgl1
Bmper Mrap Rad17 Megf8 Mapre1 Rps20 Adora2a Copg1 Camsap3 Ripk3 Wsb1 Ttpal Cd24a Cxcl14 Mrpl54 Rras Gjc3 Znrd2 Gpr31 Foxa3 Pde12 Col4a2 ZNF25 Sec61a2 Cenpt
Abcc5 Dnm2 Lrg1 Kif3b Ceacam20 Cfb Foxred1 Slc25a33 Med15 Birc2 Git2 Miox Atp6ap2 Sp8 Tifa Mgat5 Acod1 Marco Rpn1 Ltb4r1 Ppp1r18 Pkmyt1 Zmpste24 Rpl14 Fbxo31
Tmprss2 Tmed7 Akirin1 Spred3 Znrf1 Il10 Tug1 Ccne1 Cd2bp2 Ctdnep1 Mmadhc Prpf38a Gpx3 Tank Cdr2l Tmem184c Eif6 Etfbkmt Lysmd3 Sumo2 Nceh1 Porcn Ccp110 Tmem9b Faap20
Rbm18 Pno1 Hexim1 Itga2 Rpusd3 Asb8 Zswim4 Sra1 Il4ra Ptpn1 Insc Mapre3 Bbx Tssc4 Gpr107 Fgr Rhbdf2 Nedd9 Slc37a1 Dram1 Map3k6 Glipr2 Utp4 Rpl7l1 Gorab
Pym1 Snx7 Ddi2 Ints2 Nol9 Upp1 Epn2 Polr3d Ankrd27 Erp27 Dhx35 Cfap69 Xrra1 Klhl2 Calr Dppa2 Kctd17 Mmp14 Rwdd4a Garem1 Smim3 Lhfpl5 Lrig2 Fkbp11 Zfp598
Clec4e Sarm1 Irf7 Mff Ythdc2 Rnf19a Thpo Slc52a2 Epm2aip1 Spata2 Zfp821 Ap1s2 Ktn1 Slc39a10 Plppr1 Plekhg4 Ddx39b Slc1a5 Tacc2 Gtf2e1 Tnrc18 Prrg4 Coro1a Bbip1 Thap7
Mrpl55 Hp Timm10b Grk3 Ncf1 Elob Slc35e4 Nup153 Vxn Lrrc49 Adam15 Sgsm3 Rsph1 Cda Mmp8 Gucy2c Ikbke Gfpt1 Prpf31 Acp3 Chd7 Sdk2 Arl2 Adamts15 Naa25
Atp2a2 Kdf1 Csf3r Aldh3b1 Nudt18 Bco1 Abca7 Tmem119 Ccdc137 Sstr3 Tsen54 Ep300 Foxp4 Pitpnm1 Adora2b Rnase12 Sftpd Ccdc97 ZNF292 Miga1 Elf3 Rps8 Hamp Vps37c Ppp1r12b
Xylt1 Cdc25a Slc75a1 Lpar1 Map3k10 Flvcr1 Srp19 H2ax Plaur Abca13 Tsku Rps15a Vegfc Zfp668 Cox18 Aste1 Twf1 Kras P3h1 Tmed5 Sbf1 Srgn Fbxw9 Fbn1 Arhgdia
Pomt2 Txndc11 Zfp750 Pus7l Rnf149 Rnf25 Bicd1 Il12rb1 Lrrc25 Fn1 Tinagl1 Gata6 Mapk7 Cpsf2 Rnf38 Gsdmd Spns1 Rtn4rl2 Chrdl2 Tcf12 Cnot9 Unc119 Tfrc Tmed9 Arel1
Lbhd1 Fcer1g Lpxn Cd53 Sh3pxd2b Cfap300 Stxbp3 Msn Msrb3 Camkk1 Mlxip Pi4ka Alkbh6 Sema3f Spata24 Pdk4 Il18bp Fkbp14 Rbm3 Gas2l1 Poglut2 Mdm2 Tnip1 Homez Rpl29
Flad1 Ippk Ssu72 Tead3 Sack1g CNTNAP5 Dpep3 Prmt1 Gadd45g Mllt1 Gfpt2 Rpf2 Arl15 Tcea2 Zc3h12a Cope Tnfrsf1a Cstb Sla Crtac1 Slc41a3 Arf4 Galnt7 Cebpd Vmp1
Tspan9 Apaf1 Tmem212 Snapc4 Plekhm3 Gtf2a2 Slc35f6 Nfkbib Fga Fastk Map3k14 Pawr Cidec Rasip1 Tmem161b Nnmt Asb17 Rpap3 Pld1 Ung Usp35 Serpina10 Notch4 Helb Pou2f2
Spats2 Srf Bcl10 Dpp9 Fabp4 Mvp Tlr6 Ppm1d Nop56 Mat1a Samd10 Myom3 Adap1 Ints12 Frzb Nol12 Bop1 Tsr3 Nhsl1 Ldha Creb3l2 Capza1 Xaf1 Zmat3 Orai1
Dnajb5 Pxk Itgb3 Itih3 Adprh Nudt5 Hoxa4 Plin2 Baz1a Bst1 Adamts9 Tmem39a Farsa Cd14 Gpsm3 Nfia Elp5 Brpf3 Plekha3 Ier5 Myo16 Cerkl Gtf2f1 Cd300lf Acsl4
Elmo2 Pphln1 Nodal Rps6 Mtrex Bysl Rab34 Alg8 Camk2d Cdkn1a Srsf2 Dnajc12 Donson L3mbtl3 Stx6 Vcan Nrbp2 Ufsp1 Slc36a4 Lmo4 Itgam Card9 Chd9 Ucp2 Hdc
Gskip Rpp38 Tspo Nfkbiz Cst7 Gprc5b Csnk1a1 H2ac19 Pid1 Flna Mad2l2 Fam187b Mapk8ip3 Ypel4 Pik3r5 Pcgf6 Prss16 Fkbp10 Vtn Taf10 Brix1 Npffr1 Ddx1 Psmd8 Ddx39a
Exosc4 Ngdn Eeig2 Treml2 Gata2 Ube2g2 Maml3 Tbl3 Sf3b3 Caskin2 Orai2 Mcam Sack1a Rac2 Cd47 Csf2rb Ccdc125 Myadm Synpo2l Fbxo28 Mansc1 Mtdh Ms4a8a Sufu Igsf6
Hyou1 Tbl2 Nap1l1 Eif2s1 Dcn Serinc3 Ankrd2 Fam107a B3galt1 Rpl17 Dcaf15 Stat3 Nudcd1 Lgmn Vps54 Tor3a Coq8b Mrtfa Psd4 Ppp3cc Rpsa Or10j5 Trpv2 Man2a1 Fermt3
Tcf7l2 Slc39a14 Tmed4 Gosr1 Skil Plac8 Pdzrn3 Plpp5 Suco Pkm Srprb Ddx28 Ano10 Col4a1 Ccng1 Cyrib Garin1a Crtam Cul7 Nup98 Mrpl52 Tfdp1 Tpcn2 Lrrc63 Clic1
Kcnab2 Inpp5d Naa40 Map7d1 Lig4 Selp Ccdc120 Dop1a Pgm1 Tmem268 Cdk20 Crlf2 Arid3a Slamf9 Fam135a Rpl10a Procr Enpp4 Naa20 Tanc2 Scamp1 Ctsl Gnl2 Kctd19 Gpatch4
Cadm4 Tenm1 Scara5 Ccdc184 Zswim8 Pgs1 Rbpms Grk2 Lcp2 N4bp1 Dock10 Naif1 Sebox Rcan2 Taf9b Tacstd2 Tmem165 Rint1 Txlna Galns Slc66a3 Fpr2 Cisd2 Elmod3 Slc40a1
Blzf1 Phf23 Zfp322a Snrpf Serp1 Rhbdf1 Fstl3 Synpo Pfn2 Eif4enif1 Iqck Syt12 Tpm1 Cad Retreg1 Hnrnpll Lrrc75a Atp1a3 Kti12 Plekha4 Nos3 Dph5 Slc31a2 Piwil2 Polr1e
Atp6v0e Nlk Sod2 Rictor Adamts4 Strn4 Adrb2 Taf9 Snai1 Asprv1 Scyl2 Prkaa1 Mier2 Kcnt2 Fstl1 Zfp142 Isyna1 Glrx Slc25a30 Ocstamp U2af1 Tmx4 Dap Ret Pim1
Specc1 Spx Pak1ip1 Lrfn3 Nucb2 Adgrg3 Slc35c1 Dnajc21 Dnah2 Mettl1 Leprotl1 Farsb Tlr2 Appl1 Nop2 Grn Arfgap3 Fbxo4 Lmna Eva1c Creld2 S100a9 Mrps18b Parp8 Mthfr
Cdk2ap2 Brca1 Cd28 Eci2 Col22a1 Fam163a Ero1a Eef2kmt ZNF189 Dbn1 Ublcp1 Spaca6 Tsg101 Gca Phf20l1 Mmp24 Il13ra1 Plp2 Flot1 Arfip2 Pdss1 Mpg Edc4 Slc6a8 Vwa3a
Setd1a Timp1 Thbd Gria3 Fem1b Mapk13 Med24 Lrrc32 Slpi Agap1 Efna3 Alpk1 R3hcc1l Phkg2 Ssr2 Frs2 Ak6 Cd244a Ncf4 Phf5a Lepr Tigar Zdhhc3 Rhoc Sybu
Cryzl1 Mmp25 Setd7 Spsb3 Dnajc10 Lrrfip1 Slc11a1 Sema4c Hrct1 Rab31 Casz1 Limk1 Ccdc149 Havcr2 Ip6k3 Rps27a Srpk1 Entr1 Anapc10 Aaas Ednra Lancl3 Clcf1 Klhdc10 Prcp
Sec61a1 Zcchc10 Tram2 Tm4sf19 Pigp Cd38 Eif2s2 Fgb Pcgf2 Wtap Dok3 Irak3 Map4k4 Ehd2 Ddit3 Eya3 Pelo Abcd4 Ager Cd33 Gstcd Mad1l1 Cldnd1 Cct6a Vamp2
Prkar2b Prtn3 Nol11 Cpb2 Mmp9 Apcs Rdh13 C8b Sema6b Rpl13 Sdc1 Neu3 Lrrc59 Slc39a13 Snx20 Tarbp1 Stt3b Rcn2 Slc11a2 Lrrc41 Il1r1 Gpr35 Kctd13 Fxyd5 Rhno1
Cyb561 Eme2 Camta2 Tnfsf13b Ccl5 Tmem263 Slc12a4 Uggt1 Jaml Dmxl2 Stap2 Myo7b Kri1 Crtap Tsc22d2 Mex3d Septin11 Noc4l Secisbp2 Tmem214 Zfp593 Ldhd Bad Spcs2 Slc30a5
Grina Zdhhc22 S100a11 Capg Ptpn7 Aoah Map3k1 Serping1 Rplp0 Tbata Nlrp12 Hpx Nmt1 Rab30 F13a1 Clip3 Rhbdd2 Gabre Tpd52 Ccr1 Tnfrsf11a Crispld2 Mphosph6 Itga7 Trem1
Fndc4 Ube2v2 Cd302 Afdn Tnfrsf12a C5ar1 Ccdc40 Desi2 Csnk1e Sec61g Pak4 Steap2 Barx2 Tmem87b Ibtk Nop58 Dstn Isg20 Spmip2 Vhl Btg3 Galnt2 Dennd5a Hnrnpa1 Fubp1
Pdgfra Fry Myo1g Rabl3 Cxcr2 Sf3a3 Krtcap2 Tpm4 Ranbp1 Sbno2 Rgs14 Eps15 Dusp2 H6pd St7 Prkx Slc35g2 Sowahb Mrgbp Gba1 Sack1c Tmem128 Ints7 Zscan22 Cd63
Vps26c Fpr1 Litaf Wnk3 Plin5 Itgb2 Rad9a Eef1akmt3 Enc1 RNF113A Gnat1 Pfkfb4 Nolc1 Sdf2l1 Aen Ebi3 Rcor1 Elane Nek6 Zfp207 Ace Zfp655 Scamp5 Med19 Lrp10
Uba2 Sh3bgrl3 Tead1 Trip10 Fat1 Syvn1 Susd6 St3gal5 Fas Flywch2 Ftsj3 Zdhhc12 Abcf2 A4galt Dpy19l1 Cd52 Slc38a1 Ccdc88a Vamp1 Timp4 Gpkow Tagln2 Rubcnl Zdhhc13 Folh1
Slc36a2 Polr1f Plekha1 Acox2 Il2rg Mri1 Ahi1 Lsg1 Vim Rgs19 Sdccag8 Sdcbp2 Nostrin Slc17a9 Trdmt1 Tmem62 Ppp1r14b Gosr2 Cpvl Reep5 Nol10 Cep97 Stx18 Atp8b1 Meltf
Dhx8 Zbtb25 Fkbp1a Mark2 Ddx56 Cxcl9 Pram1 Rab4b Kctd5 Tmem167 Prpf4 Tprn Calu Ptk2 Jak3 Tubb3 Zfc3h1 Slx4 Plin4 Golt1b Mybbp1a Capza2 Lrp8 Dph3 Ptk7
Ttc1 Bbs9 Smpd1 Slc41a2 Twf2 F2rl3 Tubb4a Osmr Sdsl Sult2b1 Rnps1 Borcs7 Bbs12 Prim1 Scn5a Nus1 Exosc1 Sdr39u1 Dpep2 Sestd1 Tmc7 Sppl2a Ccdc59 Tinf2 Zfp513
Wdr75 Lbp Rab37 Dnajc18 Rin1 Il1rn Agtrap Igf2bp1 Relt Pakap Crlf1 Rap1gap2 Dtx2 Champ1 Slc25a12 Mrpl17 Pstpip1 Tlnrd1 Itga5 Nrg4 Mast2 Fndc3b Slc16a1 Bmi1 Khdrbs1
Eif4e Ltf Ecscr Synj1 Atp6v1d Fbxw5 Trmu Sec13 Rel Mtnr1b Tctn3 Pycr2 Pfn1 Septin5 Pole4 Mbd6 Med23 Dtx3 Ezr Fosl2 Rasgrp4 Homer3 Rpl6 Pprc1 Qrsl1
Tnip3 Pfkfb2 Rbm42 Rasl10b Qsox2 Crispld1 Dot1l Capn8 Egfr Tnfsf12 Tmem176b Psmc5 Ddx21 Dlgap2 Slc2a1 Phgdh Creb3l1 Hcrtr1 Arhgef5 Cdk2ap1 Sell Slc26a8 Ccdc86 Spindoc Tab2
Sgcb Hacd3 Spon1 Tspan4 Gfra1 Ginm1 Traf7 Spats1 Eif4g3 Steap1 Socs3 Sfi1 Arhgap27 Cd93 Gfus Ifrd1 Prmt5 Emp1 Eef1e1 Dda1 Elmo1 Gde1 Radx Crybb3 Calb2
Icam1 Pnpla7 Nol4l Irak1bp1 Mcemp1 Pik3c2a Ppp1r3f Fkbp5 Tmem120a Tsr1 ZNF7 Asns Tmprss15 Nipa2 Itih4 Snx10 Mbtps2 Igdcc4 Pdlim7 Sf3b4 Lin52 Sccpdh Cpne8 Snrpd1 Orm1
Pla2g7 Taf1c Nme7 Rpl27a Ncstn Rrs1 Ctsg Senp3 Vill Ccdc134 Itga4 Ltap1 Arsg Trabd Ctbs Fgg

Down-regulated or lower (74):
Kif1b, Tcea3, Cd82, Cwf19l1, Mroh7, Ugp2, Enpp5, Wnt7b, Nudt9, Slc17a4, Ecm1, Rnf167, Hcn4, Pm20d2, Pcyox1, Tprkb, Cadm3, Tbc1d17, Kcnc4, Ccnd1, Gsto1, Gpld1, Otc, Stat5b, Vapb,
Gamt, Ptprf, Reln, Ltbp4, Rab5b, Slc6a6, Zfp704, Man2b1, Nucb1, Macrod1, Ghrl, Slc22a23, Dhrs7, Higd2a, Cds2, Tspan15, Ca8, Svil, Ptov1, Nfix, Cyb5r3, Sc5d, Dapk2, Dgat2, Sft2d2,
Atg3, Gins4, Coasy, Pcsk6, Tbc1d9b, Aldh2, Ntn1, Erlin2, D130043K22Rik, Cmtm6, Pgrmc1, Marchf8, Dynll2, Crygs, Cd300lg, Colec10, Angptl6, Nqo1, Fam219b, Slc16a2, Kdsr, Tsc1, Dgcr2, Mipep
